# Cold Brown Adipose Analyzed GSE70437 1

Organism: Mus musculus
Source: Enrichr library RNAseq Automatic GEO Signatures Mouse
Set type: genes differentially expressed between conditions of a GEO RNA-seq study

Up-regulated or higher (250):
Abcc8 Abi3 Acot12 Acsl5 Adam12 Adamtsl5 Adcy3 Adgrg2 Adtrp Aen Afg1l Agpat1 Agpat3 Agpat5 Alpl Ankrd13a Ankrd33b Apln Arfgef2 Arhgdig Arhgef12 Atg4d Atp1a1 Atp1a2 Atp1b1
Atp2a2 Atp6v0a2 BC004004 BC028528 Bckdhb Bkgd Bmi1 Bmp8b Bsg Btbd1 Calr Cars2 Ccdc138 Ccng2 Cgrrf1 Chd3 Chrna2 Cib2 Cipc Ckb Clec1a Cln5 Clptm1 Cnnm2 Col4a2
Comtd1 Cpne5 Creg1 Ctsz Cux1 Cxcl12 Dbt Ddhd2 Dhrs7 Dhrs9 Dlg1 Dnaja3 Dnaja4 Dtnbp1 Dusp1 E2f2 Efr3a Egln1 Elavl3 Elovl3 Elovl4 Eng Ephx2 Esrrb Fabp3
Fah Fam131c Fkbp4 Frrs1 Ftl1 Gab2 Galc Gas2l1 Gchfr Gde1 Ginm1 Gk Gm17131 Gm42669 Gm45038 Gmpr Gna12 Gnas Gns Got1 Got2 Gpc1 Gpd1 Grn Grsf1
H13 Hacd2 Hcn2 Hsp90aa1 Hsp90ab1 Hspa4l Hspa8 Hspb1 Hsph1 Ilrun Inpp5a Iqch Itprid2 Kcmf1 Kcnj11 Kif16b Kiz Klhdc10 Lamp1 Ldlrap1 Letm1 Lgr6 Loxl1 Lpgat1 Lpin2
Lrfn3 Lrp5 Lrrc8b Macf1 Map4k4 Mapre3 Mast2 Mb Mcee Mgll Mlycd Mob1b Mprip Mreg Msra Mtrnr2l7 Nceh1 Ndrg3 Nherf1 Npnt Nudt19 Odc1 Osbpl9 Otud6b P4ha1
Pafah2 Pam16l Pank1 Pctp Pebp1 Perm1 Pgam1 Pgap2 Pgap6 Pgs1 Phb1 Phospho1 Pigq Pimreg Pla2g12a Pla2g7 Plekhm2 Plpp1 Plxnd1 Poln Ppif Ppm1l Prdx6 Prelid3b Prex1
Prickle2 Ptdss2 Ptger1 Retsat Rexo2 Ric3 Rnf10 Rnf11 Rnf7 Rom1 Rps2 Rundc3a Scn4b Scyl1 Aig1 Sfxn5 Sik3 Slc12a2 Slc25a15 Slc25a17 Slc25a20 Slc25a34 Slc25a39 Slc41a2 Slc43a2
Slc6a6 Slc7a6 Slco4a1 Smpdl3a Sned1 Snx10 Socs5 Spmip11 Spns1 Spop St3gal5 Stard5 Synpo2 Tacr2 Tatdn2 Tesc Thoc6 Timm8b Tinagl1 Tm6sf1 Tmed5 Tmem82 Tmem8b Tmtc2 Tmx4
Tpp1 Traf4 Ttc22 Ttc38 Ttpa Tulp4 Txlnb Txn2 Uck2 Ucp1 Upp1 Uqcc2 Usp24 Vwa8 Wipf3 Ybx3 Yif1b Zc3h14 Zdhhc5 Zfp106 Zfp385a Zfp488 Zfp91 Zmiz2 Zswim4

Down-regulated or lower (250):
Ldb1, Cdk2, Slc25a23, Tor4a, Smo, Fer1l6, Fibp, Gcsh, Pnpla3, Rabep2, Acad10, Rab3d, Sorcs2, Gstm2, Klhdc1, Acaa1a, Slc1a5, Polr3k, Grhpr, Ndufs2, Gdi1, Mgl2, Osbpl5, Rad51d, Jmjd7,
H2aj, Abi3bp, Ndc1, Vat1l, Apol6, Haus3, Osgep, Polr2e, Unc45a, Enpp5, Chd4, Pde1a, Sspn, Xbp1, Rhbdl1, Acsm3, Snhg11, Aldh2, Cd302, Cpeb1, Impdh1, Emc1, Blvrb, Preb, Pou6f1,
Phka2, Psma3, Gstm5, Pon1, Pitpnm1, Oxld1, Ppat, Maged1, Cyb5a, Lctl, Bhlhb9, Mtln, Ankef1, Ndufb3, Hnrnpr, Tmem43, Cyp2j6, Eif2d, Akip1, Rbbp7, Fhit, Trap1, Esr1, Rhob, Lancl1,
Snx12, Lhpp, Mzt2, Tspan4, Immp2l, Atosb, Selenoh, Nupr1, Rgs19, Sugct, Dbp, Pltp, Dynlt3, Npc2, Dram1, Arf4, Sh3glb2, Acaa2, Arsg, Mmp19, Agmo, Rtn4, H2-Aa, BC026585, Cox14,
Cisd3, Sctr, Slc1a3, Parn, Ric8a, Hmgb3, Pcx, Ca3, Htatip2, mt-Cytb, Acyp1, Echdc3, Gpx3, Psma5, Rasd1, Tmem205, Rnaseh2a, Hnmt, Zmym3, Smim7, Echdc1, Creld1, Srp54b, Mgst3, Fahd2a,
Gng7, Gpn3, Hmgcs2, Macrod1, Cryl1, Ociad2, mt-Atp8, Rtf2, Ppox, Mif4gd, Eci1, Cox7b, Aamdc, Mcph1, Yjefn3, Fkbp7, Itpka, Ampd2, Tcta, Swi5, Wdr6, Mocos, Txnl1, Nudt16l1, Prkdc,
Slc22a3, Clmn, BC067074, Tspo, Psmb1, Arhgef40, Xrcc1, Zfp395, Mthfsd, Enpp2, Relb, Rab6b, Sdc2, Clpb, Rbm38, Chn1, mt-Co3, Ssna1, Zfand1, Ndufb8, Gcdh, Hebp1, Ces1f, Gm13340, Mpp2,
Lsm10, Trappc6a, Syde1, Cpq, Adh1, Khk, Gsn, Blvra, Apoe, Abca8a, Eci3, Gsta4, Slc16a7, Mdm4, Tdrkh, Art3, Oscp1, Acss2, Nkiras1, Paics, mt-Nd4, Gstt2, Rnf181, Ap4m1, Slc66a3,
Ntrk3, Fgfrl1, B3galt2, Fcor, Eif4ebp1, Manbal, Cbx5, Ptp4a1, Pold4, Adora1, Sytl1, Hmgn1, Fam107b, Irs1, Nme2, Msh2, Cxcl14, Dgcr6, Chpf2, Aplp2, Rbx1-ps, Gpx4, Phf1, H2bc21, Scd1,
Pccb, Gm19680, Pygb, Rnf144b, Ctso, Slc44a3, Dph7, Dnhd1, Aldh1a7, Rras, Coa8, Satb1, Plaat3, Sqor, Calr3, Cdk5rap3, Aqp1, Gstt1, Sumo2, Pth1r, Fundc2, Bcl7a, Ctps2, Fgf14, Prnp

Study: GSE70437
